# COMMD5 OE human GSE4737 sample 738

Organism: Homo sapiens
Source: Enrichr library Gene Perturbations from GEO
Set type: genes differentially expressed after knockdown, knockout, mutation or overexpression of the named gene
Resource: http://www.ncbi.nlm.nih.gov/geo/

Up-regulated or higher (189):
SLC38A2, RPS17, RPS27, CLU, DCAF6, RPS27L, HSPA5, VIM, GAPDH, TUBA1A, EEF1A2, RPL6, KRT8, MLLT11, H1-0, RPL24, RPL37A, MT-ATP6, TPT1, MFAP2, BEX3, B2M, UBE2C, COX7B, SNHG1,
COX6C, SDCBP, RPS15, KPNA2, MT-ND4, UBE2T, FLNA, GADD45A, RPL3, RPS4X, MT-ND3, RRM2, RPL22L1, TUBA1C, HDAC1, LDHB, RPS11, GNAS, RPS19, SF3B6, VAMP8, DHRS2, MT-CO2, TIMP1, JPT1,
RPL18AP3, FN1, LGALS3BP, CCN1, RPS13, EEF1G, RPL41, HIGD1A, SNRPB, RPS14, PTMA, RPL23A, RPL19, PMAIP1, HSPA1A, RTL8C, SERPINH1, KLHL15, RPLP1, OAT, LARP6, RPS20, SUMO2, ACTB, RCN2,
TUBA1B, DEGS1, PRDX1, RPL36A, RPS18, GPX1, SLC25A5, SACK1D, TMSB10, RPL31, MT1X, TMSB4X, RPL32, PSMA1, ACADVL, HEY1, CKS2, MKNK2, CDKN1A, NDUFB9, UBA52, CDC20, BTBD1, RPS3, RPL18,
RPL34, MYL12A, MORF4L2, GLO1, MTHFD1, SRP14, RPL13AP6, SNHG6, LCP1, AURKA, RPS23, NMU, CALM2, JUN, RPS2, H3P6, RPSA, KLF10, RPL27A, PLP2, GGH, RPL35, RPL4, LGALS1, RPL9,
NDUFA1, ZCCHC12, KRT18, EIF4A2, CREG1, CDC25B, ATP1B1, SAT1, ID3, RPS5, UBB, H2AC19, TUBB6, LAPTM4A, ID1, UQCRB, TCIM, TMSB15A, RPL21, SERF2, RPS29, MT2A, IER5, ID2, TUBB4B,
EEF1A1, DYNLT3, KPNB1, YWHAB, RPL8, IER3, ATF3, RPL30, NEFL, RPL17, ATP5PB, MRPS21, SKA2, RPL13A, SSR4, CFL1, ADM, PLS3, ATP5PO, CDK2AP1, PTTG1, HACD3, RPL13, HUWE1, PSMC3,
ANXA2, RPS28, MT-ND2, RPS3A, ACTG1, RBBP7, SELENOK, HSPA8, EEF1A1P9, RPL36AL, UBE2S, ROMO1, TUBB3, RPS16

Down-regulated or lower (411):
AAMP, ABCF1, ABRACL, ACAT2, ACLY, AIMP2, AK3, AKR1B1, AKR7A2, ALDOA, ANKS1A, ANP32A, ANP32B, ANXA5, AP3S1, APEX1, APRT, ARF5, ARL2, ARL6IP4, ARPC1A, ASNS, ATF4, ATOX1, ATP5MC2,
ATP5ME, ATP5MF, ATP6V0B, ATP6V0C, ATP6V0E2, ATP6V1F, ATRAID, BAG6, BANF1, BCKDK, BCL7C, BLOC1S1, BOD1, BOLA2, BRD2, BRI3, BSG, BTF3, BUD23, BZW2, C1orf198, C1QBP, CAMLG, CAPNS1, CBX3,
CCDC167, CCN2, CCT5, CCT6A, CD63, CD81, CDC123, CDCA7L, CDK4, CDK5, CDKN1B, CDKN2A, CDT1, CENPH, CENPW, CHCHD1, CHCHD2, CHCHD3, CIAO2B, CISD1, CKB, CLIC1, CLPTM1L, COPS6, COPZ1,
COX7A2, COX7C, COXFA4, CPSF4, CRNDE, CS, CTNNA1, CUEDC2, CUTA, CYC1, CYFIP1, CYREN, DAD1, DANCR, DAZAP1, DBN1, DCTN3, DCTPP1, DCXR, DDB1, DDIT4, DDOST, DDX39B, DDX47, DEK,
DIABLO, DMAC1, DNAAF5, DNAJA3, DNPH1, DPCD, DSP, DXO, DYNLL1, DYNLT1, ECHS1, ECI1, ECI2, EIF1, EIF1AX, EIF3B, EIF3D, EIF3G, EIF3K, EIF4EBP1, EIF4H, ELOB, EMC4, EMG1, EPB41L4A-AS1,
FABP5, FAM216A, FAM229B, FBL, FIS1, FKBP4, FLOT1, FMC1, FOXC1, FOXF2, FUCA2, GARS1, GATD3, GGCT, GMNN, GNB2, GOT2, GPANK1, GPM6B, GTF2IP1, GTF3C1, GTF3C6, H2AZ1, H2AZ2, H4C3,
HARS1, HDAC2, HDDC2, HEBP2, HES4, HIGD2A, HINT1, HMGB1, HNRNPA0, HNRNPA2B1, HNRNPAB, HOXA10, HOXA5, HOXA9, HSBP1, HSD17B10, HSP90AB1, IARS1, ILF2, IMPDH2, INSIG1, IRF2BPL, ISCU, ISOC1, JTB,
KARS1, KCTD12, KDELR1, KDELR2, KIAA1191, KLHDC3, LAMTOR4, LAPTM4B, LARP1, LCMT1, LINC02381, LOC100134445, LOC100507625, LOXL1, LRRC47, LSM2, LSM4, LSM5, LSM7, LUZP6, MALSU1, MARCKS, MARS1, MCM3, MCM7,
MCUB, MCUR1, MDC1, MDH2, MEA1, MEPCE, METTL2A, MGAT4B, MID1IP1, MLST8, MPLKIP, MRPL14, MRPL18, MRPL28, MRPL32, MRPL51, MRPS18B, MRPS24, MRPS27, MRPS33, MRPS34, MSMO1, MSRB1, MT-CO1, MTCH1,
MYH10, MYL6B, NAA10, NACA4P, NAE1, NAP1L1, NARF, NBPF11, NDUFA12, NDUFAB1, NDUFB10, NDUFB2, NDUFC1, NDUFS6, NDUFS8, NELFE, NGRN, NHP2, NICOL1, NIPSNAP2, NME3, NME4, NOL7, NOMO2, NPIPA1,
NPM1, NRM, NSMCE1, NSUN5, NTHL1, NXN, ODC1, PA2G4, PARK7, PCMT1, PCNA, PDLIM1, PFAS, PFDN5, PGAM1, PHB2, PHF10, PHGDH, POLD2, POLR2G, POLR2J, POLR2J2, POLR3K, POM121C, POP7,
PPA1, PPIF, PPIL1, PPP1R35, PPP4C, PPT1, PRDX5, PRELID1, PRMT1, PRPF8, PSAP, PSAT1, PSMB1, PSMC2, PSMG3, PTMAP5, PUDP, PXMP2, QARS, RAB9A, RABAC1, RAC1, RAC3, RAN, RANBP1,
RARS1, RBX1, RFC2, RFLNB, RHEB, RMI2, RNASEH2A, RNASEK, RNF5, RNPS1, RPA3, RPL26, RPL26L1, RPL36, RPL7L1, RPLP0, RPP21, RPS12, RPS14P3, RPS21, RPS25, RPS26, RPS6, RPS8, RRAGA,
SEC31B, SEC61G, SEM1, SF3B5, SFT2D1, SHMT2, SLC1A5, SLC25A3, SLC25A6, SLC35A4, SLC35B2, SLC4A2, SLIRP, SLIT2, SMS, SNHG15, SNHG16, SNHG32, SNRNP25, SNRPA, SNRPA1, SNRPC, SNRPD3, SNRPF, SNX17,
SNX3, SOX3, SPCS1, SRI, SRM, SRSF9, SSBP1, SSRP1, STARD3NL, STOML2, STRA13, STRAP, STUB1, SUMF2, TAF6, TAGLN2, TALDO1, TBCA, THOC6, TMBIM6, TMEM147, TMEM14A, TMEM14B, TMEM14C, TMEM258,
TOMM6, TOMM7, TRAP1, TRIM28, TRIP13, TRIP6, TRMT5, TSPAN13, TUBB2B, TUSC1, TXNDC5, TXNL4A, UBE2I, UBE2M, UBFD1, UCHL1, UFC1, UHRF1, UNG, UQCRQ, VARS2, VDAC1, VDAC2, VKORC1, VPS25,
VPS52, WDR45B, WDR83OS, WIPI2, WLS, XRCC6, YARS1, YBX3, YWHAG, ZNF511, ZNHIT1

Study: GSE4737
